Organism: Homo sapiens
Source: Harmonizome dataset CMAP Signatures of Differentially Expressed Genes for Small Molecules
Set type: small molecule perturbation
Association: gene-small molecule associations by differential expression of gene following small molecule perturbation
Measurement: gene expression by microarray

Increased expression (96):
BCL2L10, SLCO5A1, CFAP45, MBD2, SCD, EPM2A, ATP1B2, FAM135A, CACNA2D1, MRC2, PKNOX2, MEF2D, GRIN2B, HSF2, CEACAM4, TUBA4B, ZNF362, LMX1B, LPAR3, KIR2DL5A, JPT2, ACO2, MON2, ATP1A3, CCNK,
NF1, ITGA4, FBXW10B, PIP5K1A, NPC1, CASP8, CELA3B, ATP10A, LRRC37BP1, GRIK2, NAB2, DTNA, FAIM2, TTC12, H3-4, CD4, SIX3, DCLK1, CYB5A, TBX5, MYL11, DDR1-DT, PYY, SIGLEC8, SERPINB3,
IL32, NLRP3, LSM14B, CYP2C9, PER2, CST2, KIAA0485, KLF6, DST, ADD2, FCF1, ALDH1B1, EXOG, PIK3CD, CHRNA3, HSD3B1, PTCH2, FZR1, KIAA0319L, ADAM23, RNGTT, BMP7, SNCG, C2orf72, ERG,
C11orf16, DPP4, GPLD1, MTCP1, FCMR, TK2, RAB5C, CDK18, PDLIM4, TM4SF1, ZFP64, DNAJB12, DTX3, DSTYK, BMP6, CDK2, SLC9A7, SOX10, ACVR1B, IRX5, FZD1

Decreased expression (98):
- HSD17B1 (hydroxysteroid 17-beta dehydrogenase 1)
- DSPP (dentin sialophosphoprotein)
- GNG7 (G protein subunit gamma 7)
- SYCE1L (synaptonemal complex central element protein 1 like)
- PGPEP1 (pyroglutamyl-peptidase I)
- KLHL25 (kelch like family member 25)
- ZNF506 (zinc finger protein 506)
- ARMCX2 (armadillo repeat containing X-linked 2)
- ZFHX3 (zinc finger homeobox 3)
- LMCD1 (LIM and cysteine rich domains 1)
- DIO3 (iodothyronine deiodinase 3)
- PRICKLE3 (prickle planar cell polarity protein 3)
- OR1D2 (olfactory receptor family 1 subfamily D member 2)
- PREX2 (phosphatidylinositol-3,4,5-trisphosphate dependent Rac exchange factor 2)
- RAB36 (RAB36, member RAS oncogene family)
- SLITRK5 (SLIT and NTRK like family member 5)
- TESPA1 (thymocyte expressed, positive selection associated 1)
- SMA4
- H3C11 (H3 clustered histone 11)
- SCD5 (stearoyl-CoA desaturase 5)
- ABHD17B (abhydrolase domain containing 17B, depalmitoylase)
- LMO7 (LIM domain 7)
- BBC3 (BCL2 binding component 3)
- PMCHL1 (pro-melanin concentrating hormone like 1 (pseudogene))
- NAALAD2 (N-acetylated alpha-linked acidic dipeptidase 2)
- GK3 (glycerol kinase 3)
- AGPAT4 (1-acylglycerol-3-phosphate O-acyltransferase 4)
- MAGEF1 (MAGE family member F1)
- SCGB2A2 (secretoglobin family 2A member 2)
- AIRE (autoimmune regulator)
- CSRNP3 (cysteine and serine rich nuclear protein 3)
- CNTFR (ciliary neurotrophic factor receptor)
- GAREM1 (GRB2 associated regulator of MAPK1 subtype 1)
- LINS1 (lines homolog 1)
- LZTR1 (leucine zipper like post translational regulator 1)
- TRIM25 (tripartite motif containing 25)
- NOL10 (nucleolar protein 10)
- SH3TC1 (SH3 domain and tetratricopeptide repeats 1)
- ZNF232 (zinc finger protein 232)
- TRAF2 (TNF receptor associated factor 2)
- KCTD7 (potassium channel tetramerization domain containing 7)
- DSCAM (DS cell adhesion molecule)
- PCDH17 (protocadherin 17)
- SMO (smoothened, frizzled class receptor)
- MON1B (MON1 vesicular trafficking associated B)
- MAK (male germ cell associated kinase)
- ZNF385D (zinc finger protein 385D)
- SSTR5 (somatostatin receptor 5)
- MICOS10P1 (MICOS10 pseudogene 1)
- RNF122 (ring finger protein 122)
- CCNO (cyclin O)
- SLC41A3 (solute carrier family 41 member 3)
- GABRB2 (gamma-aminobutyric acid type A receptor subunit beta2)
- GLS2 (glutaminase 2)
- GLB1L (galactosidase beta 1 like)
- SLC68A1 (solute carrier family 68 member 1)
- MMP3 (matrix metallopeptidase 3)
- PLEKHF1 (pleckstrin homology and FYVE domain containing 1)
- EFNA3 (ephrin A3)
- TFCP2L1 (transcription factor CP2 like 1)
- CEL (carboxyl ester lipase)
- REM1 (RRAD and GEM like GTPase 1)
- CCDC85C (coiled-coil domain containing 85C)
- PRB3 (proline rich protein BstNI subfamily 3)
- COLGALT2 (collagen beta(1-O)galactosyltransferase 2)
- CCDC121 (coiled-coil domain containing 121)
- CORO2B (coronin 2B)
- RAB3A (RAB3A, member RAS oncogene family)
- CPNE7 (copine 7)
- MAGEA5P (MAGE family member A5, pseudogene)
- PCOLCE (procollagen C-endopeptidase enhancer)
- MRAS (muscle RAS oncogene homolog)
- PGP (phosphoglycolate phosphatase)
- PDZK1 (PDZ domain containing 1)
- C1QTNF3 (C1q and TNF related 3)
- SCN8A (sodium voltage-gated channel alpha subunit 8)
- GAL3ST4 (galactose-3-O-sulfotransferase 4)
- WNT7A (Wnt family member 7A)
- PLPPR1 (phospholipid phosphatase related 1)
- MEFV (MEFV innate immunity regulator, pyrin)
- CWF19L1 (CWF19 like cell cycle control factor 1)
- DHRS9 (dehydrogenase/reductase 9)
- SLC66A1 (solute carrier family 66 member 1)
- RABL6 (RAB, member RAS oncogene family like 6)
- CD80 (CD80 molecule)
- FGL1 (fibrinogen like 1)
- CDK3 (cyclin dependent kinase 3)
- GIT1 (GIT ArfGAP 1)
- ALPK3 (alpha kinase 3)
- AXIN1 (axin 1)
- CD3D (CD3 delta subunit of T-cell receptor complex)
- PARPBP (PARP1 binding protein)
- PRPH (peripherin)
- CDHR2 (cadherin related family member 2)
- RFPL3 (ret finger protein like 3)
- SPACA9 (sperm acrosome associated 9)
- CBS (cystathionine beta-synthase)
- FAM120C (family with sequence similarity 120 member C)

Set: guanadrel-3698
